Gene list: NUCKS1
Species: Homo sapiens
Database: Harmonizome dataset CM4AI KOLF21J CRISPRi Gene Perturbation Atlas
Description: nuclear casein kinase and cyclin-dependent kinase substrate 1. This gene encodes a nuclear protein that is highly conserved in vertebrates. The conserved regions of the protein contain several consensus phosphorylation sites for casein kinase II and cyclin-dependent kinases, two putative nuclear localization signals, and a basic DNA-binding domain. It is phosphorylated in vivo by Cdk1 during mitosis of the cell cycle. [provided by RefSeq, Aug 2010] (NCBI Entrez Gene Database, 64710)
Set type: gene perturbation
Association: gene-gene perturbation associations by differential expression of gene A following perturbation of gene B
Measurement: gene expression by RNA-seq

Increased expression (233):
GSDMA GOLGA6C GLYATL3 CD68 LCN15 FSCN2 SIGLEC16 SSTR5 SLC22A14 MUC16 PRG4 PCDHGA11 PLGLB2 BTLA SQOR IRX4 GCOM1 QNG1 CFAP276 CXCR5 DNAAF6 IDUA SPON2 GJA9 CD163
FABP1 HEATR9 TPBGL ENPP6 SCGN FGF23 TMEM212 TMPRSS11F GPR162 LRRD1 PON1 PDYN LBX2 TAS2R10 AVP GYS2 SPACA5 FAM9C NDUFB2 PMCH CRYGN MINAR2 SOX14 UMOD OR10A6
GJB3 KCNJ9 FAM221B CXCL1 PRSS36 DDN SBK3 COXFA4L2 MT3 MGAT4D FRG2C TAF9B C1QTNF9B ASB4 RTL1 IMPG1 EIF2S3B VEGFD CBLIF SPATA31G1 SPMAP1 SPMIP1 THSD8 NOTCH2NLB MUCL3
CFAP299 RTL5 ZNF705A HTR3B CSAG2 IL31RA DSG1 SERTAD4 PCDHB11 PTPRH SLC22A16 P2RY6 P2RY2 AXDND1 TMEM276-ZFTRAF1 DNASE2B LTK GDF7 VCX3A PGLYRP2 SBSN CCR7 PRR18 IL5 SRL
ISL1 KRT12 PLEKHS1 HSF4 IL9R CRHBP OR14J1 IHH TBC1D26 ACKR1 AMER3 CARNS1 NT5C1A CTXN2 ASTL EDN3 IL1B ANKS4B P2RX3 PTGIR EGR3 CRYBB2 AQP8 EPGN KLHL1
KLK6 TESPA1 CST4 PGR C10orf90 SLX1A TTC22 SLN GCSAML R3HDML GPR179 CPN2 CD28 RGS8 OR6B1 OTX1 HTR4 IGIP FUT5 BCL2L15 PXT1 ASAH2 DAND5 LRRC74A SLC38A3
RNF222 RSRC1 FBXO21 HSD17B2 TP53I3 TMEM132B USP36 PRR15 SELENON UBXN2A PDE9A HAPLN3 TPGS1 GADD45G WFDC2 DUSP16 NLGN3 SUMF1 SAPCD2 ERLIN1 ERICH1 AFG1L SLCO3A1 S100B CHGA
KCTD14 PON2 RNF220 ME3 WIPI1 MICA TMEM158 JARID2 HPS5 PIP5K1B UTP15 CLIC5 ANKRD61 MYL7 IRX3 NR4A2 FAM178B SEMA4F WWC2 SLC22A23 DAB1 KPNA1 SLC35E3 ZC3HAV1 SGO2
CLDN3 EMB COMMD3 MICB RTKN2 MEGF10-DT TMEM182 DLGAP2 SRSF4 TEN1 RIOK1 FBXO43 GCNT1 ZNF253 MATN4 ABCA2 ZNF385D NUP214 NTMT2 PDZD8 DCAF4L1 LYN PDZD7 CASD1 PRPF38B
EPHA8 KIN FYTTD1 PLD1 GRIN2A MED25 LINGO2 CFLAR

Decreased expression (144):
- NUCKS1 (nuclear casein kinase and cyclin dependent kinase substrate 1)
- PITPNM3 (PITPNM family member 3)
- MARS1 (methionyl-tRNA synthetase 1)
- MGAM (maltase-glucoamylase)
- EMILIN1 (elastin microfibril interfacer 1)
- MYO3B (myosin IIIB)
- CTCFL (CCCTC-binding factor like)
- CLPSL2 (colipase like 2)
- ALAD (aminolevulinate dehydratase)
- SAMD10 (sterile alpha motif domain containing 10)
- ARID3A (AT-rich interaction domain 3A)
- CLVS1 (clavesin 1)
- MPZ (myelin protein zero)
- CHL1 (cell adhesion molecule L1 like)
- ADPRHL1 (ADP-ribosylhydrolase like 1)
- NWD2 (NACHT and WD repeat domain containing 2)
- SFTA2 (surfactant associated 2)
- SLC11A1 (solute carrier family 11 member 1)
- ERVW-1 (endogenous retrovirus group W member 1, envelope)
- FRMPD1 (FERM and PDZ domain containing 1)
- RGPD5 (RANBP2 like and GRIP domain containing 5)
- PIH1D2 (PIH1 domain containing 2)
- NT5E (5'-nucleotidase ecto)
- ITGB1BP2 (integrin subunit beta 1 binding protein 2)
- TMPRSS13 (transmembrane serine protease 13)
- GAD2 (glutamate decarboxylase 2)
- C4orf50 (chromosome 4 open reading frame 50)
- SNAI2 (snail family transcriptional repressor 2)
- ZSCAN22 (zinc finger and SCAN domain containing 22)
- OR2T8 (olfactory receptor family 2 subfamily T member 8)
- DMP1 (dentin matrix acidic phosphoprotein 1)
- CPED1 (cadherin like and PC-esterase domain containing 1)
- WNT4 (Wnt family member 4)
- NPPC (natriuretic peptide C)
- TTC29 (tetratricopeptide repeat domain 29)
- NOTO (notochord homeobox)
- OR52N2 (olfactory receptor family 52 subfamily N member 2)
- CD7 (CD7 molecule)
- HSD3B7 (hydroxy-delta-5-steroid dehydrogenase, 3 beta- and steroid delta-isomerase 7)
- MSC (musculin)
- F7 (coagulation factor VII)
- BAAT (bile acid-CoA:amino acid N-acyltransferase)
- LYL1 (LYL1 basic helix-loop-helix family member)
- POLR2J2 (RNA polymerase II subunit J2)
- REN (renin)
- FAM86B2 (family with sequence similarity 86 member B2)
- XIRP2 (xin actin binding repeat containing 2)
- ASB14 (ankyrin repeat and SOCS box containing 14)
- IL4I1 (interleukin 4 induced 1)
- LIME1 (Lck interacting transmembrane adaptor 1)
- ADGRF3 (adhesion G protein-coupled receptor F3)
- AGER (advanced glycosylation end-product specific receptor)
- XRN2 (5'-3' exoribonuclease 2)
- KYNU (kynureninase)
- ADGRB1 (adhesion G protein-coupled receptor B1)
- B3GAT3 (beta-1,3-glucuronyltransferase 3)
- FBXL19 (F-box and leucine rich repeat protein 19)
- ARNT (aryl hydrocarbon receptor nuclear translocator)
- PSMG4 (proteasome assembly chaperone 4)
- CADM2 (cell adhesion molecule 2)
- TRMO (tRNA methyltransferase O)
- DHRS11 (dehydrogenase/reductase 11)
- ZC3H15 (zinc finger CCCH-type containing 15)
- KMT5C (lysine methyltransferase 5C)
- SGK1 (serum/glucocorticoid regulated kinase 1)
- CTNNB1 (catenin beta 1)
- SULF1 (sulfatase 1)
- DNAJB1 (DnaJ heat shock protein family (Hsp40) member B1)
- FRMD5 (FERM domain containing 5)
- TENT5C (terminal nucleotidyltransferase 5C)
- ANAPC2 (anaphase promoting complex subunit 2)
- PER3 (period circadian regulator 3)
- TMEM106C (transmembrane protein 106C)
- ZNF865 (zinc finger protein 865)
- TMEM242 (transmembrane protein 242)
- PRKCD (protein kinase C delta)
- IGSF10 (immunoglobulin superfamily member 10)
- PCDHGB7 (protocadherin gamma subfamily B, 7)
- ZNF587B (zinc finger protein 587B)
- ZNF777 (zinc finger protein 777)
- FBXL18 (F-box and leucine rich repeat protein 18)
- PSMB5 (proteasome 20S subunit beta 5)
- H4C6 (H4 clustered histone 6)
- RPS24 (ribosomal protein S24)
- PLXDC1 (plexin domain containing 1)
- TMBIM4 (transmembrane BAX inhibitor motif containing 4)
- RHOBTB3 (Rho related BTB domain containing 3)
- TLK1 (tousled like kinase 1)
- CACNG4 (calcium voltage-gated channel auxiliary subunit gamma 4)
- PABIR2 (PABIR family member 2)
- NECAP2 (NECAP endocytosis associated 2)
- ZNF143 (zinc finger protein 143)
- FBLN1 (fibulin 1)
- MIER3 (MIER family member 3)
- SERPINF1 (serpin family F member 1)
- PEPD (peptidase D)
- RPS23 (ribosomal protein S23)
- CKMT1A (creatine kinase, mitochondrial 1A)
- NRAS (NRAS proto-oncogene, GTPase)
- EPS8L2 (EPS8 signaling adaptor L2)
- THAP10 (THAP domain containing 10)
- C6orf163 (chromosome 6 open reading frame 163)
- LOC107985101 (uncharacterized LOC107985101)
- BCHE (butyrylcholinesterase)
- ATP5F1C (ATP synthase F1 subunit gamma)
- TUBGCP6 (tubulin gamma complex component 6)
- TNNI3K (TNNI3 interacting kinase)
- PGAP4 (post-GPI attachment to proteins GalNAc transferase 4)
- CHMP4C (charged multivesicular body protein 4C)
- ISOC2 (isochorismatase domain containing 2)
- APBB3 (amyloid beta precursor protein binding family B member 3)
- PLA2G2A (phospholipase A2 group IIA)
- TCEANC (transcription elongation factor A N-terminal and central domain containing)
- PNRC2 (proline rich nuclear receptor coactivator 2)
- OTUB2 (OTU deubiquitinase, ubiquitin aldehyde binding 2)
- DUS4L (dihydrouridine synthase 4 like)
- KLHL34 (kelch like family member 34)
- IL23A (interleukin 23 subunit alpha)
- PLEKHA7 (pleckstrin homology domain containing A7)
- PAXBP1 (PAX3 and PAX7 binding protein 1)
- RNF2 (ring finger protein 2)
- PLA2G3 (phospholipase A2 group III)
- GAN (gigaxonin)
- KAT2B (lysine acetyltransferase 2B)
- SLC39A7 (solute carrier family 39 member 7)
- DENND4C (DENN domain containing 4C)
- PDLIM1 (PDZ and LIM domain 1)
- RNF114 (ring finger protein 114)
- MEIS1 (Meis homeobox 1)
- GMEB2 (glucocorticoid modulatory element binding protein 2)
- ZNF792 (zinc finger protein 792)
- SND1 (staphylococcal nuclease and tudor domain containing 1)
- TFPI (tissue factor pathway inhibitor)
- C5AR1 (complement C5a receptor 1)
- DNAH1 (dynein axonemal heavy chain 1)
- AACS (acetoacetyl-CoA synthetase)
- EIF3D (eukaryotic translation initiation factor 3 subunit D)
- PCNX1 (pecanex 1)
- RAMAC (RNA guanine-7 methyltransferase activating subunit)
- SUMO2 (small ubiquitin like modifier 2)
- CDKN3 (cyclin dependent kinase inhibitor 3)
- EEA1 (early endosome antigen 1)
- POLR1A (RNA polymerase I subunit A)
- PRMT6 (protein arginine methyltransferase 6)
